minoxidil-1914
Homo sapiens, Harmonizome dataset CMAP Signatures of Differentially Expressed Genes for Small Molecules

Set type: small molecule perturbation
Association: gene-small molecule associations by differential expression of gene following small molecule perturbation
Measurement: gene expression by microarray

Increased expression (100):
- CD1A (CD1a molecule)
- EPHA1 (EPH receptor A1)
- FCGRT (Fc gamma receptor and transporter)
- ZNF197 (zinc finger protein 197)
- ADISSP (adipose secreted signaling protein)
- N4BP1 (NEDD4 binding protein 1)
- TMPRSS6 (transmembrane serine protease 6)
- MSH3 (mutS homolog 3)
- ADGRG1 (adhesion G protein-coupled receptor G1)
- SERPINH1 (serpin family H member 1)
- HLCS (holocarboxylase synthetase)
- GALNT11 (polypeptide N-acetylgalactosaminyltransferase 11)
- KRT38 (keratin 38)
- GNL3L (G protein nucleolar 3 like)
- CNPY3 (canopy FGF signaling regulator 3)
- HIRIP3 (HIRA interacting protein 3)
- ATXN2 (ataxin 2)
- ALMS1 (ALMS1 centrosome and basal body associated protein)
- TGFBI (transforming growth factor beta induced)
- LDAF1 (lipid droplet assembly factor 1)
- ITGBL1 (integrin subunit beta like 1)
- PUS1 (pseudouridine synthase 1)
- TSC2 (TSC complex subunit 2)
- GNL1 (G protein nucleolar 1)
- POTEKP (POTE ankyrin domain family member K, pseudogene)
- MYL10 (myosin light chain 10)
- MYL9 (myosin light chain 9)
- KIAA0513 (KIAA0513)
- RRBP1 (ribosome binding protein 1)
- MAP4 (microtubule associated protein 4)
- CLUHP3 (CLUH pseudogene 3)
- RNF123 (ring finger protein 123)
- LUC7L (LUC7 like)
- STK11 (serine/threonine kinase 11)
- ATPAF2 (ATP synthase mitochondrial F1 complex assembly factor 2)
- NCS1 (neuronal calcium sensor 1)
- TK2 (thymidine kinase 2)
- ACAN (aggrecan)
- CHAC1 (ChaC glutathione specific gamma-glutamylcyclotransferase 1)
- STARD13 (StAR related lipid transfer domain containing 13)
- SMURF1 (SMAD specific E3 ubiquitin protein ligase 1)
- HTR6 (5-hydroxytryptamine receptor 6)
- ISCA1 (iron-sulfur cluster assembly 1)
- LPIN2 (lipin 2)
- PTPRF (protein tyrosine phosphatase receptor type F)
- LRRC40 (leucine rich repeat containing 40)
- ZNF14 (zinc finger protein 14)
- SGF29 (SAGA complex associated factor 29)
- HIF1AN (hypoxia inducible factor 1 subunit alpha inhibitor)
- AKIP1 (A-kinase interacting protein 1)
- EGLN2 (egl-9 family hypoxia inducible factor 2)
- MMP14 (matrix metallopeptidase 14)
- SNRNP35 (small nuclear ribonucleoprotein U11/U12 subunit 35)
- MINDY1 (MINDY lysine 48 deubiquitinase 1)
- PKP4 (plakophilin 4)
- FGGY (FGGY carbohydrate kinase domain containing)
- ARHGDIB (Rho GDP dissociation inhibitor beta)
- CHAF1B (chromatin assembly factor 1 subunit B)
- BUB3 (BUB3 mitotic checkpoint protein)
- PTGDS (prostaglandin D2 synthase)
- NCAPH2 (non-SMC condensin II complex subunit H2)
- PPIL2 (peptidylprolyl isomerase like 2)
- ZNF444 (zinc finger protein 444)
- LMF1 (lipase maturation factor 1)
- NSUN5P1 (NSUN5 pseudogene 1)
- TAF12 (TATA-box binding protein associated factor 12)
- RAD50 (RAD50 double strand break repair protein)
- TRIM58 (tripartite motif containing 58)
- CPE (carboxypeptidase E)
- DENND4C (DENN domain containing 4C)
- MRPL57 (mitochondrial ribosomal protein L57)
- KLF6 (KLF transcription factor 6)
- TRDMT1 (tRNA aspartic acid methyltransferase 1)
- AKAP13 (A-kinase anchoring protein 13)
- KRIT1 (KRIT1 ankyrin repeat containing)
- VPS13D (vacuolar protein sorting 13 homolog D)
- MFGE8 (milk fat globule EGF and factor V/VIII domain containing)
- ARHGAP19 (Rho GTPase activating protein 19)
- ZNF23 (zinc finger protein 23)
- GPX2 (glutathione peroxidase 2)
- QTRT1 (queuine tRNA-ribosyltransferase catalytic subunit 1)
- GDPD5 (glycerophosphodiester phosphodiesterase domain containing 5)
- HNRNPA1 (heterogeneous nuclear ribonucleoprotein A1)
- ECE1 (endothelin converting enzyme 1)
- RHOT2 (ras homolog family member T2)
- ABCB6 (ATP binding cassette subfamily B member 6 (LAN blood group))
- CHRNA3 (cholinergic receptor nicotinic alpha 3 subunit)
- GPR21 (G protein-coupled receptor 21)
- SLC12A4 (solute carrier family 12 member 4)
- SRCAP (Snf2 related CREBBP activator protein)
- SIGMAR1 (sigma receptor chaperone 1)
- ARHGEF5 (Rho guanine nucleotide exchange factor 5)
- CLCC1 (chloride channel CLIC like 1)
- CSNK1E (casein kinase 1 epsilon)
- PCGF2 (polycomb group ring finger 2)
- ACAA2 (acetyl-CoA acyltransferase 2)
- IKZF1 (IKAROS family zinc finger 1)
- BRD3OS (BRD3 opposite strand)
- MINDY3 (MINDY lysine 48 deubiquitinase 3)
- ANKRD26 (ankyrin repeat domain 26)

Decreased expression (99):
- DPH2 (diphthamide biosynthesis 2)
- BBOF1 (basal body orientation factor 1)
- IL24 (interleukin 24)
- SLC50A1 (solute carrier family 50 member 1)
- ABLIM3 (actin binding LIM protein family member 3)
- KLHL2 (kelch like family member 2)
- MTHFD2L (methylenetetrahydrofolate dehydrogenase (NADP+ dependent) 2 like)
- METTL1 (methyltransferase 1, tRNA methylguanosine)
- CNTNAP1 (contactin associated protein 1)
- SLC8B1 (solute carrier family 8 member B1)
- HOOK2 (hook microtubule tethering protein 2)
- RCOR3 (REST corepressor 3)
- AATF (apoptosis antagonizing transcription factor)
- PARG (poly(ADP-ribose) glycohydrolase)
- MOXD1 (monooxygenase DBH like 1)
- CEP97 (centrosomal protein 97)
- SIPA1 (signal-induced proliferation-associated 1)
- IL2RB (interleukin 2 receptor subunit beta)
- TGFB1I1 (transforming growth factor beta 1 induced transcript 1)
- CBR4 (carbonyl reductase 4)
- CASZ1 (castor zinc finger 1)
- ACAP2 (ArfGAP with coiled-coil, ankyrin repeat and PH domains 2)
- UBE2NL (ubiquitin conjugating enzyme E2 N like (gene/pseudogene))
- IFNA17 (interferon alpha 17)
- PLEKHF1 (pleckstrin homology and FYVE domain containing 1)
- CXCL6 (C-X-C motif chemokine ligand 6)
- RNF38 (ring finger protein 38)
- LTN1 (listerin E3 ubiquitin protein ligase 1)
- CCNP (cyclin P)
- EZH2 (enhancer of zeste 2 polycomb repressive complex 2 subunit)
- DOCK1 (dedicator of cytokinesis 1)
- GNAZ (G protein subunit alpha z)
- PLEKHO2 (pleckstrin homology domain containing O2)
- PIK3C2A (phosphatidylinositol-4-phosphate 3-kinase catalytic subunit type 2 alpha)
- DPF3 (double PHD fingers 3)
- PALB2 (partner and localizer of BRCA2)
- ASAP1-IT1 (ASAP1 intronic transcript 1)
- ZCCHC2 (zinc finger CCHC-type containing 2)
- ZNF226 (zinc finger protein 226)
- ZFYVE16 (zinc finger FYVE-type containing 16)
- PSMB10 (proteasome 20S subunit beta 10)
- PIK3C2B (phosphatidylinositol-4-phosphate 3-kinase catalytic subunit type 2 beta)
- TCTN1 (tectonic family member 1)
- TESK2 (testis associated actin remodelling kinase 2)
- HNRNPK (heterogeneous nuclear ribonucleoprotein K)
- CCDC25 (coiled-coil domain containing 25)
- RPL23AP32 (ribosomal protein L23a pseudogene 32)
- CRIPT (CXXC repeat containing interactor of PDZ3 domain)
- KIFC1 (kinesin family member C1)
- WLS (Wnt ligand secretion mediator)
- HNRNPH2 (heterogeneous nuclear ribonucleoprotein H2)
- LGMN (legumain)
- MANSC1 (MANSC domain containing 1)
- TINF2 (TERF1 interacting nuclear factor 2)
- HAS2 (hyaluronan synthase 2)
- DPYD (dihydropyrimidine dehydrogenase)
- VSIG10 (V-set and immunoglobulin domain containing 10)
- STAU2 (staufen double-stranded RNA binding protein 2)
- OVGP1 (oviductal glycoprotein 1)
- SLC22A5 (solute carrier family 22 member 5)
- RWDD3 (RWD domain containing 3)
- AP1G1 (adaptor related protein complex 1 subunit gamma 1)
- YARS2 (tyrosyl-tRNA synthetase 2)
- OGFRL1 (opioid growth factor receptor like 1)
- SEC61B (SEC61 translocon subunit beta)
- ZNF85 (zinc finger protein 85)
- CCDC68 (coiled-coil domain containing 68)
- AP1B1 (adaptor related protein complex 1 subunit beta 1)
- ZKSCAN4 (zinc finger with KRAB and SCAN domains 4)
- LGR4 (leucine rich repeat containing G protein-coupled receptor 4)
- GRPR (gastrin releasing peptide receptor)
- ARHGEF10L (Rho guanine nucleotide exchange factor 10 like)
- UBXN8 (UBX domain protein 8)
- SOD3 (superoxide dismutase 3)
- USP8 (ubiquitin specific peptidase 8)
- TMEM53 (transmembrane protein 53)
- CNN3 (calponin 3)
- NIPSNAP2 (nipsnap homolog 2)
- ZNF329 (zinc finger protein 329)
- DTWD1 (DTW motif tRNA-uridine aminocarboxypropyltransferase 1)
- TAF15 (TATA-box binding protein associated factor 15)
- NSD1 (nuclear receptor binding SET domain protein 1)
- DNAAF2 (dynein axonemal assembly factor 2)
- ERO1A (endoplasmic reticulum oxidoreductase 1 alpha)
- GCLM (glutamate-cysteine ligase modifier subunit)
- PTBP2 (polypyrimidine tract binding protein 2)
- ARHGEF28 (Rho guanine nucleotide exchange factor 28)
- ABHD3 (abhydrolase domain containing 3, phospholipase)
- SEZ6L2 (seizure related 6 homolog like 2)
- AHR (aryl hydrocarbon receptor)
- DBF4 (DBF4-CDC7 kinase regulatory subunit)
- SETD1B (SET domain containing 1B, histone lysine methyltransferase)
- TRIM13 (tripartite motif containing 13)
- EIF4ENIF1 (eukaryotic translation initiation factor 4E nuclear import factor 1)
- PCYT2 (phosphate cytidylyltransferase 2, ethanolamine)
- KCTD9 (potassium channel tetramerization domain containing 9)
- RAP1GAP2 (RAP1 GTPase activating protein 2)
- APPL1 (adaptor protein, phosphotyrosine interacting with PH domain and leucine zipper 1)
- CDK8 (cyclin dependent kinase 8)
